# Carbamazepine_HepG2/C3A

Organism: Homo sapiens
Source: Harmonizome dataset Tahoe Therapeutics Tahoe 100M Perturbation Atlas
Set type: drug perturbation
Association: gene-drug perturbation associations by differential expression of gene following drug perturbation
Measurement: gene expression by RNA-seq

Carbamazepine perturbation in HepG2/C3A cell line (Tahoe Therapeutics)

Increased expression (100):
- SERPINA1 (serpin family A member 1)
- SERPINE1 (serpin family E member 1)
- ERRFI1 (ERBB receptor feedback inhibitor 1)
- FN1 (fibronectin 1)
- DSPP (dentin sialophosphoprotein)
- C3 (complement C3)
- TF (transferrin)
- PEG3 (paternally expressed 3)
- SPTBN1 (spectrin beta, non-erythrocytic 1)
- AHSG (alpha 2-HS glycoprotein)
- BNIP3 (BCL2 interacting protein 3)
- VEGFA (vascular endothelial growth factor A)
- PLIN2 (perilipin 2)
- PABPC1 (poly(A) binding protein cytoplasmic 1)
- ITPR2 (inositol 1,4,5-trisphosphate receptor type 2)
- APLP2 (amyloid beta precursor like protein 2)
- DDIT4 (DNA damage inducible transcript 4)
- LYZ (lysozyme)
- SLC2A3 (solute carrier family 2 member 3)
- BHLHE40 (basic helix-loop-helix family member e40)
- CPE (carboxypeptidase E)
- MT2A (metallothionein 2A)
- PPP1R15A (protein phosphatase 1 regulatory subunit 15A)
- DLC1 (DLC1 Rho GTPase activating protein)
- PAWR (pro-apoptotic WT1 regulator)
- ID2 (inhibitor of DNA binding 2)
- TIMP1 (TIMP metallopeptidase inhibitor 1)
- ATP1A4 (ATPase Na+/K+ transporting subunit alpha 4)
- KRT18 (keratin 18)
- SLC38A2 (solute carrier family 38 member 2)
- FABP1 (fatty acid binding protein 1)
- ARHGAP9 (Rho GTPase activating protein 9)
- RPL7 (ribosomal protein L7)
- VPS54 (VPS54 subunit of GARP complex)
- A2M (alpha-2-macroglobulin)
- ACSL4 (acyl-CoA synthetase long chain family member 4)
- RPL19 (ribosomal protein L19)
- HNRNPA1 (heterogeneous nuclear ribonucleoprotein A1)
- PLA2G2A (phospholipase A2 group IIA)
- AFDN (afadin, adherens junction formation factor)
- KIF5B (kinesin family member 5B)
- MYH9 (myosin heavy chain 9)
- PLOD2 (procollagen-lysine,2-oxoglutarate 5-dioxygenase 2)
- STC2 (stanniocalcin 2)
- CRY1 (cryptochrome circadian regulator 1)
- KIF1B (kinesin family member 1B)
- RSRC2 (arginine and serine rich coiled-coil 2)
- RPS6KA3 (ribosomal protein S6 kinase A3)
- APOA1 (apolipoprotein A1)
- SORL1 (sortilin related receptor 1)
- PLEC (plectin)
- MTUS1 (microtubule associated scaffold protein 1)
- SOX9 (SRY-box transcription factor 9)
- PTBP3 (polypyrimidine tract binding protein 3)
- VCL (vinculin)
- LAMB1 (laminin subunit beta 1)
- GPAM (glycerol-3-phosphate acyltransferase, mitochondrial)
- ABCA1 (ATP binding cassette subfamily A member 1)
- SETD5 (SET domain containing 5)
- INSIG2 (insulin induced gene 2)
- MATN3 (matrilin 3)
- TNFAIP3 (TNF alpha induced protein 3)
- EGLN1 (egl-9 family hypoxia inducible factor 1)
- LRRC59 (leucine rich repeat containing 59)
- DSTN (destrin, actin depolymerizing factor)
- PTPN12 (protein tyrosine phosphatase non-receptor type 12)
- SEC62 (SEC62 preprotein translocation factor)
- TRIM26 (tripartite motif containing 26)
- CXXC5 (CXXC finger protein 5)
- APOA2 (apolipoprotein A2)
- GDF15 (growth differentiation factor 15)
- FTL (ferritin light chain)
- SPOPL (speckle type BTB/POZ protein like)
- ARL5B (ARF like GTPase 5B)
- RAB11FIP3 (RAB11 family interacting protein 3)
- AKAP12 (A-kinase anchoring protein 12)
- KDM7A (lysine demethylase 7A)
- LAMC1 (laminin subunit gamma 1)
- RDX (radixin)
- NFE2L1 (NFE2 like bZIP transcription factor 1)
- PTTG1IP (PTTG1 interacting protein)
- HSPA1A (heat shock protein family A (Hsp70) member 1A)
- RPL11 (ribosomal protein L11)
- TNIP1 (TNFAIP3 interacting protein 1)
- HLA-A (major histocompatibility complex, class I, A)
- ANGPTL8 (angiopoietin like 8)
- BAG6 (BAG cochaperone 6)
- HMGA1 (high mobility group AT-hook 1)
- EFNA1 (ephrin A1)
- SCARB1 (scavenger receptor class B member 1)
- TPI1 (triosephosphate isomerase 1)
- TPM4 (tropomyosin 4)
- FOXO1 (forkhead box O1)
- PRAG1 (PEAK1 related, kinase-activating pseudokinase 1)
- CAPZB (capping actin protein of muscle Z-line subunit beta)
- NEDD9 (neural precursor cell expressed, developmentally down-regulated 9)
- CDPF1 (cysteine rich DPF motif domain containing 1)
- HNRNPF (heterogeneous nuclear ribonucleoprotein F)
- HELZ (helicase with zinc finger)
- CTSH (cathepsin H)

Decreased expression (100):
ITGA2, RPS27A, UBC, GAPDH, PLCB1, RERE, ENO1, RPL23, GPC6, SDC4, RPS24, LRMDA, CTNNA1, IGFBP1, ZFAND3, AHNAK, HSPA5, JUN, SVIL, TPT1, ASPH, AGAP1, TM4SF1, GBE1, KRT8,
GMDS, TBC1D22A, EEF2, TMSB10, HSP90B1, TXNRD1, NAP1L1, RPL34, VMP1, TRMT11, DNAH17, MAML2, SERPINA3, FRMD5, TNFSF14, MALRD1, DHRS3, RPS21, RAB3GAP1, FBF1, SMYD3, IMMP2L, FUS, TNS3, RIGI,
PTMA, FOXP1, EIF4G3, ELL2, INTS6, MAGI2, RPL38, USP34, JMJD1C, ZNF638, IGF1R, ATXN1, SUPT3H, CNKSR3, GLG1, GFPT1, PARD3, CEMIP2, LPP, MBD5, LCN2, NPM1, RPS8, PTPRG, ZBTB20,
ANO6, HS2ST1, SIPA1L1, EHBP1, SNTB1, CANX, MAP1B, EXOC6B, RABGAP1L, NFATC3, ABTB3, SP100, ANKRD11, GPHN, SKI, OSMR, MRTFA, COG5, SPDYA, EXOC4, HSPA9, UGP2, EIF4A1, RPS15, PRKCA
